# TADA2B

Organism: Homo sapiens
Source: Harmonizome dataset LINCS L1000 CMAP CRISPR Knockout Consensus Signatures
Set type: gene perturbation
Association: gene-gene associations by differential expression of gene A following perturbation of gene B
Measurement: gene expression by L1000 assay

transcriptional adaptor 2B. TADA2B functions as a transcriptional adaptor protein that potentiates transcription through coordination of histone acetyltransferase (HAT) activity and by linking activation factors to basal transcriptional machinery (Barlev et al., 2003 [PubMed 12972612]).[supplied by OMIM, Apr 2010] (NCBI Entrez Gene Database, 93624)

Increased expression (250):
DNMT3A, AMDHD2, TIMM22, RBM34, IFI44L, ENO2, IFIT1, PSMB8, POSTN, PLOD2, TYRP1, TNC, ARL6IP5, STAT1, EMP3, ISG15, OAS1, HP, AP1S2, FKBP11, PSMB9, LOX, BCHE, USP7, GAL,
IFI6, MRPS16, PGAM1, HACD1, NVL, DSP, IFI44, CHI3L1, UGT2B17, PFKP, ZIC1, IKBKE, GNAS, CD2, BTN3A3, SPINK2, GBP1, ARPP19, OAS3, KRT1, NRN1, AIM2, ISG20, HERC5, FAM30A,
IFITM1, CXCL10, IFIH1, SNX11, CD52, HPR, S100A2, HCP5, COCH, USP18, CD3D, MREG, PLP1, IFITM3, RSAD2, RHOA, CTSZ, BTN3A2, BTN3A1, GGH, TYR, BAALC, CXCL13, POLG2, ERGIC2,
TMEM126B, AMACR, PDCD10, PRAME, FAM162A, GPC4, IFI35, SERPING1, CD69, IFITM2, PMEL, NSL1, KRT10, CLNS1A, TPI1, RETREG1, SELENOT, PGGHG, GCH1, GPR88, OAS2, CCN3, ADA, FMO3, EPHB2,
DDX60, FOXG1, IL11RA, NSG1, UBE2L6, XAF1, RIGI, MEA1, HLA-C, HLA-B, YRDC, OSTM1, HLA-F, ZG16, POP5, CIAO3, SPINK5, CASP7, LRP4, S100A10, IQGAP2, RORA, CD3G, SATB2, GGPS1,
MYO1C, RHOB, LCK, HOXB7, TRAPPC3, TMEM45A, CD59, SFN, S100A3, GSTA4, KRT16, ITM2A, CCDC59, IRF7, VIM, CXCL14, CD81, TAP1, CDO1, GAP43, KIF20A, DNAJC24, SLC27A5, FGFR1, SH3BGRL,
CMTR1, TRIAP1, MRPS12, AK4, CD9, PI3, IGFBP1, HTATIP2, CALML5, NNMT, PRKCB, TTC1, PARN, TRIM37, FABP1, LDHA, SHFL, RSRC1, KCNN2, BEX3, PHF11, NSA2, NEK7, HINT1, PCP4,
LTB, NME1, PCK1, DCT, PARD3, COX6A1, HOPX, ATP6V1B2, LMNB1, SLC1A3, SFTPB, SOX11, TRAF5, MMP12, BATF3, C1QTNF3, ADRB2, ECI2, CNN3, CD8A, POU4F1, PTPRCAP, HERC6, KRR1, CLCA1,
TNFRSF12A, IFIT3, SERPINI1, SNX10, CRY1, SMYD2, CDK2AP1, ALG8, MLLT11, RRP15, CFHR4, BCL11B, KRT2, DSG1, TIMP4, CNOT7, ABITRAM, CDH2, HSP90AA1, CDHR1, NUPR1, ENO1, RAN, MLANA, NINJ2,
CXCL9, NISCH, LMO3, TNFSF4, MSX1, TBCE, CHI3L2, BIN2, CENPF, FSTL1, LY6D, CD99, ACOT9, PMF1, SRP72, LUC7L, DSC2, CYFIP2, LRRFIP1, SCGB2A2, LIPC, PNMT, DDX6, ARMCX6, SGCB

Decreased expression (250):
ADIRF, S100P, ID1, LYZ, TM9SF3, TACSTD2, ALDH1A1, KRT19, CSTA, SFRP1, EPCAM, MSMB, PEG3, DLK1, PTPRN2, CDH1, LCN2, IL1R1, AKR7A2, GABRP, NID2, TCN1, CYP4B1, CHST15, TPPP3,
PLXNB2, CXCL12, ALCAM, COL14A1, IDH2, AZGP1, PELI1, SCNN1A, CDS1, TBX3, ANPEP, IL1B, BLNK, SERPINA1, NDNF, TSPAN8, OLFM4, KRT23, GPX2, GATM, EDNRA, CFD, MT1E, TSPAN13, RARRES1,
MXRA5, NR2F2, KLK10, TBC1D9, FXYD3, GUCY2C, NLGN4X, DHRS2, LAMP5, PPP3CA, MSLN, RPS6KA2, DCN, AKR1C1, SERPINB2, TST, MUC5AC, MME, ADD3, CASP10, TRPS1, CAMK2N1, PRG2, OGN, MUC16,
AGTR1, IGF1, OSR2, DKK1, COL15A1, NT5E, VWF, EIF5A, CEBPA, PDZRN3, MYRF, CRYBG1, MMP7, SFRP4, RBM47, SCGB2A1, GALC, FRMD4B, GSTA1, FILIP1L, KAZN, NID1, AREG, CES1, ANXA4,
C7, AQP1, GALNT3, RHOBTB1, ANXA1, RGS5, DEFB1, DDAH1, NELL1, NR2F1, AKR1C3, MT1F, TGFBR2, SH3YL1, WNT5A, CLC, HBB, RAPGEF5, MGLL, VNN1, SIK1, PBX3, CD93, CRISP3, PDGFC,
ARNT2, RAP1GAP2, RAB20, CXCR4, CYRIA, DACH1, MB, WWC1, AKR1B10, PABPC4, TM4SF4, SLC16A5, GAREM1, TFAP2C, BICC1, ASRGL1, BHLHE41, APOD, G0S2, PFKFB3, EPS8L1, AGR2, INAVA, RTN2, S100A8,
SCGB1A1, AKR7A3, RASSF2, DHRS9, RGCC, FRZB, ZFP36L2, MEIS2, BTG2, OAT, PPP1R3C, ELF3, PDCD4, SYT1, RNASET2, BIK, GALNT6, PDE8A, FDX1, CCNG2, ISYNA1, DUSP5, PALMD, ARHGEF7, VTCN1,
MYB, NTRK2, TPBG, SGK1, CEP15, RAB25, CCN2, CHN2, SERPINA5, TGFA, TJP2, AP2A2, COLEC11, ITIH5, ID4, PDLIM5, EHF, CPB1, HHEX, MSANTD2, NQO1, TCF21, EFHC1, HTRA1, EMCN,
KCNJ16, COQ8A, CD74, IRS1, DNAJC6, AKR1C2, NBEA, CALCRL, CLEC11A, CARD10, TNNT1, FRY, CILP, PLLP, GCNT3, CTBP2, NFASC, ADGRF5, TBC1D12, CYBA, TSPAN1, AFF1, PCSK6, CREB3L2, MNAT1,
BASP1, SPRR3, NOTCH2NLA, RNASE1, NR4A1, GREB1, DPP4, SRPX, FHOD3, CPD, C3, PROM1, RYBP, BCAS1, KCNJ2, NCAM1, FGFR2, RCOR1, PCSK5, PRKAR2B, CHST1, CDH5, KLK6, KRT18, MAF

Link: https://ncbi.nlm.nih.gov/gene/93624
